# Diammonium Glycyrrhizinate_NCI-H1573

Organism: Homo sapiens
Source: Harmonizome dataset Tahoe Therapeutics Tahoe 100M Perturbation Atlas
Set type: drug perturbation
Association: gene-drug perturbation associations by differential expression of gene following drug perturbation
Measurement: gene expression by RNA-seq

Diammonium Glycyrrhizinate perturbation in NCI-H1573 cell line (Tahoe Therapeutics)

Increased expression (100):
- TMSB10 (thymosin beta 10)
- MT2A (metallothionein 2A)
- STC1 (stanniocalcin 1)
- ERO1A (endoplasmic reticulum oxidoreductase 1 alpha)
- CYP24A1 (cytochrome P450 family 24 subfamily A member 1)
- NDRG1 (N-myc downstream regulated 1)
- B2M (beta-2-microglobulin)
- LOC112694756 (uncharaterized LOC112694756)
- IFI6 (interferon alpha inducible protein 6)
- DDX5 (DEAD-box helicase 5)
- ARRDC3 (arrestin domain containing 3)
- FAM13A (family with sequence similarity 13 member A)
- H1-0 (H1.0 linker histone)
- NAMPT (nicotinamide phosphoribosyltransferase)
- RPL11 (ribosomal protein L11)
- GPRC5A (G protein-coupled receptor class C group 5 member A)
- LRP1B (LDL receptor related protein 1B)
- NSUN6 (NOP2/Sun RNA methyltransferase 6)
- ARIH1 (ariadne RBR E3 ubiquitin protein ligase 1)
- MT1X (metallothionein 1X)
- SMAD3 (SMAD family member 3)
- RPL23 (ribosomal protein L23)
- TPI1 (triosephosphate isomerase 1)
- NFKBIA (NFKB inhibitor alpha)
- YBX3 (Y-box binding protein 3)
- MKNK2 (MAPK interacting serine/threonine kinase 2)
- KRT18 (keratin 18)
- SON (SON DNA and RNA binding protein)
- SLTM (SAFB like transcription modulator)
- PARP14 (poly(ADP-ribose) polymerase family member 14)
- RPS4X (ribosomal protein S4 X-linked)
- RHOV (ras homolog family member V)
- ZMYND8 (zinc finger MYND-type containing 8)
- RPL3 (ribosomal protein L3)
- IRS2 (insulin receptor substrate 2)
- CAV1 (caveolin 1)
- SLC38A2 (solute carrier family 38 member 2)
- EFNA5 (ephrin A5)
- RPL26 (ribosomal protein L26)
- RPS19 (ribosomal protein S19)
- IFI44L (interferon induced protein 44 like)
- RICTOR (RPTOR independent companion of MTOR complex 2)
- RPL12 (ribosomal protein L12)
- MYL12B (myosin light chain 12B)
- CAV2 (caveolin 2)
- YWHAZ (tyrosine 3-monooxygenase/tryptophan 5-monooxygenase activation protein zeta)
- ARPC1B (actin related protein 2/3 complex subunit 1B)
- NR4A3 (nuclear receptor subfamily 4 group A member 3)
- THSD4 (thrombospondin type 1 domain containing 4)
- LANCL2 (LanC like glutathione S-transferase 2)
- LDHA (lactate dehydrogenase A)
- RNF213 (ring finger protein 213)
- AREG (amphiregulin)
- RPS12 (ribosomal protein S12)
- TES (testin LIM domain protein)
- EIF4G2 (eukaryotic translation initiation factor 4 gamma 2)
- S100A11 (S100 calcium binding protein A11)
- RPS15A (ribosomal protein S15a)
- CSDE1 (cold shock domain containing E1)
- LAMC2 (laminin subunit gamma 2)
- NFKBIZ (NFKB inhibitor zeta)
- CIB1 (calcium and integrin binding 1)
- PGK1 (phosphoglycerate kinase 1)
- CXCL8 (C-X-C motif chemokine ligand 8)
- ETS1 (ETS proto-oncogene 1, transcription factor)
- EGR1 (early growth response 1)
- PTPN12 (protein tyrosine phosphatase non-receptor type 12)
- TJP1 (tight junction protein 1)
- GRB10 (growth factor receptor bound protein 10)
- HBP1 (HMG-box transcription factor 1)
- TBC1D22A (TBC1 domain family member 22A)
- RPL18 (ribosomal protein L18)
- RACK1 (receptor for activated C kinase 1)
- RPL30 (ribosomal protein L30)
- NFKB1 (nuclear factor kappa B subunit 1)
- CAP1 (cyclase associated actin cytoskeleton regulatory protein 1)
- RNF145 (ring finger protein 145)
- ID1 (inhibitor of DNA binding 1)
- DHFR (dihydrofolate reductase)
- CST3 (cystatin C)
- PPP2R2A (protein phosphatase 2 regulatory subunit Balpha)
- TRIO (trio Rho guanine nucleotide exchange factor)
- IFI27 (interferon alpha inducible protein 27)
- MAFF (MAF bZIP transcription factor F)
- ASPH (aspartate beta-hydroxylase)
- NACA (nascent polypeptide associated complex subunit alpha)
- MACC1 (MET transcriptional regulator MACC1)
- HIVEP2 (HIVEP zinc finger 2)
- GNPDA1 (glucosamine-6-phosphate deaminase 1)
- MIDN (midnolin)
- MYO1B (myosin IB)
- PHF21A (PHD finger protein 21A)
- MKI67 (marker of proliferation Ki-67)
- NIPBL (NIPBL cohesin loading factor)
- GPX4 (glutathione peroxidase 4)
- CEACAM5 (CEA cell adhesion molecule 5)
- KIAA0040 (KIAA0040)
- PNRC1 (proline rich nuclear receptor coactivator 1)
- RPL21 (ribosomal protein L21)
- MCTP1 (multiple C2 and transmembrane domain containing 1)

Decreased expression (100):
- GAPDH (glyceraldehyde-3-phosphate dehydrogenase)
- EGFR (epidermal growth factor receptor)
- HSP90B1 (heat shock protein 90 beta family member 1)
- GRAMD1B (GRAM domain containing 1B)
- PDIA3 (protein disulfide isomerase family A member 3)
- P4HB (prolyl 4-hydroxylase subunit beta)
- PTMA (prothymosin alpha)
- RPS25 (ribosomal protein S25)
- PPFIA1 (PPFI scaffold protein A1)
- INTS6 (integrator complex subunit 6)
- CANX (calnexin)
- DNAJC3 (DnaJ heat shock protein family (Hsp40) member C3)
- PDLIM5 (PDZ and LIM domain 5)
- HSPA5 (heat shock protein family A (Hsp70) member 5)
- MCL1 (MCL1 apoptosis regulator, BCL2 family member)
- TTC3 (tetratricopeptide repeat domain 3)
- SEC31A (SEC31 homolog A, COPII component)
- HERC4 (HECT and RLD domain containing E3 ubiquitin protein ligase 4)
- IGFBP3 (insulin like growth factor binding protein 3)
- ANKHD1 (ankyrin repeat and KH domain containing 1)
- LAMA4 (laminin subunit alpha 4)
- ACTG1 (actin gamma 1)
- VCL (vinculin)
- PDE4D (phosphodiesterase 4D)
- UBC (ubiquitin C)
- PABPC1 (poly(A) binding protein cytoplasmic 1)
- TXNRD1 (thioredoxin reductase 1)
- PM20D1 (peptidase M20 domain containing 1)
- PATJ (PATJ crumbs cell polarity complex component)
- FBXO11 (F-box protein 11)
- TMEM165 (transmembrane protein 165)
- S100A10 (S100 calcium binding protein A10)
- HYOU1 (hypoxia up-regulated 1)
- ENO1 (enolase 1)
- RIMS2 (regulating synaptic membrane exocytosis 2)
- DYNC1H1 (dynein cytoplasmic 1 heavy chain 1)
- AGR2 (anterior gradient 2, protein disulphide isomerase family member)
- GOLGA4 (golgin A4)
- RAB10 (RAB10, member RAS oncogene family)
- MYOF (myoferlin)
- WASF2 (WASP family member 2)
- RPS6 (ribosomal protein S6)
- CAMTA1 (calmodulin binding transcription activator 1)
- DOCK5 (dedicator of cytokinesis 5)
- CALR (calreticulin)
- LRRFIP1 (LRR binding FLII interacting protein 1)
- RPS8 (ribosomal protein S8)
- HM13 (histocompatibility minor 13)
- USP34 (ubiquitin specific peptidase 34)
- PPIB (peptidylprolyl isomerase B)
- PKM (pyruvate kinase M1/2)
- CUX1 (cut like homeobox 1)
- AKAP9 (A-kinase anchoring protein 9)
- HDLBP (high density lipoprotein binding protein)
- VOPP1 (VOPP1 WW domain binding protein)
- MAGEA4 (MAGE family member A4)
- VMP1 (vacuole membrane protein 1)
- RPL35A (ribosomal protein L35a)
- RPS23 (ribosomal protein S23)
- PDIA6 (protein disulfide isomerase family A member 6)
- RPS29 (ribosomal protein S29)
- RPS27A (ribosomal protein S27a)
- RPLP1 (ribosomal protein lateral stalk subunit P1)
- SPCS2 (signal peptidase complex subunit 2)
- MAGT1 (magnesium transporter 1)
- ZKSCAN1 (zinc finger with KRAB and SCAN domains 1)
- ZSWIM6 (zinc finger SWIM-type containing 6)
- GFPT1 (glutamine--fructose-6-phosphate transaminase 1)
- GOLGB1 (golgin B1)
- MAP3K13 (mitogen-activated protein kinase kinase kinase 13)
- SRP54 (signal recognition particle 54)
- SEC24D (SEC24 homolog D, COPII component)
- RAB1A (RAB1A, member RAS oncogene family)
- SLC7A11 (solute carrier family 7 member 11)
- KPNB1 (karyopherin subunit beta 1)
- ANXA2 (annexin A2)
- TPT1 (tumor protein, translationally-controlled 1)
- FUS (FUS DNA/RNA binding protein)
- MTDH (metadherin)
- POLR2A (RNA polymerase II subunit A)
- JMJD1C (jumonji domain containing 1C)
- AGAP1 (ArfGAP with GTPase domain, ankyrin repeat and PH domain 1)
- SPIRE1 (spire type actin nucleation factor 1)
- PACS1 (phosphofurin acidic cluster sorting protein 1)
- EIF1 (eukaryotic translation initiation factor 1)
- ENSA (endosulfine alpha)
- NTN4 (netrin 4)
- MAP7 (microtubule associated protein 7)
- CPE (carboxypeptidase E)
- FAM193A (family with sequence similarity 193 member A)
- COG5 (component of oligomeric golgi complex 5)
- AKAP13 (A-kinase anchoring protein 13)
- FNDC3A (fibronectin type III domain containing 3A)
- GSK3B (glycogen synthase kinase 3 beta)
- SEMA3C (semaphorin 3C)
- CDK2AP2 (cyclin dependent kinase 2 associated protein 2)
- CAMK2D (calcium/calmodulin dependent protein kinase II delta)
- FTH1 (ferritin heavy chain 1)
- LRP12 (LDL receptor related protein 12)
- GCC2 (GRIP and coiled-coil domain containing 2)
